Gene set: Sodium Nitroprusside-6 mg/kg in Saline-Rat-Heart-5d
Species: Rattus norvegicus
Database: Enrichr library DrugMatrix
Set type: genes differentially expressed in rat or human cells and tissues after a compound
Resource: https://ntp.niehs.nih.gov/drugmatrix/

Up-regulated or higher (328):
Acaa2, Acadvl, Acat1, Acot13, Acta1, Actr10, Adora3, Afg3l2, Auh, Akr1b1, Alas1, Alkbh3, Ankmy2, Ankrd13c, Anxa1, Anxa5, Aoc3, Apoe, Aqp7, Arhgap21, Arid2, Arl6ip5, Atp1b1, Atp2b1, Atp5f1a,
Atp5f1d, Atp5mf, Bag1, Bag3, Bckdk, Bola1, Bpnt1, Bri3, Bsg, Btf3, C1qa, C7h8orf82, Cav3, Ccdc28a, Ccdc80, Ccl6, Ccng1, Cd63, Cdc50a, Cdh13, Cdv3l1, Cfap20, Chchd3, Chmp5, Churc1,
Cidea, Cisd3, Clic5, Clu, Cope, Cops2, Cops6, Coq10a, Coq3, Cox14, Cox18, Cox6a2, Cox7b, Cox8b, Cpt1b, Crat, Crym, Csrp3, Ctbp1, Ctnnbl1, Cx3cl1, Cxxc5, Dapk1, Dcn, Decr1,
Derl1, Dhrs11, Dhrs7c, Dkk3, Dlat, Dmac2, Dnajc15, Dnpep, Dync1i2, Dync1li2, Dyrk2, Eef1g, Eef2, Ehd1, Eif4e, Eln, Emc10, Fads3, Fahd2a, Fez2, Fgf9, Fhl1, Folr1, Fundc1, Fyttd1,
Gabarap, Gamt, Gask1b, Gbe1, Gclm, Gda, Ggh, Glod5, Glrx3, Gmpr, Gnao1, Got2, Gpc1, Gpnmb, Gpr21, Gpx3, Gusb, Habp4, Hadh, Hadhb, Hcfc1r1, Hddc3, Herpud1, Hhatl, Hikeshi,
Hip1, Hk1, Hmgn1, Hnrnpm, Hopx, Hrc, Hspa5, Hspb6, Hspb8, Htra1, Idh3a, Ilk, Irf2bpl, Isca1, Itgb1bp2, Ivns1abp, Jtb, Kcna2, Kdelr2, Klc1, Klhl41, Laptm4b, Ldb3, Ldhal1, Lgals1,
Lgals3, LOC364802, Loxl1, Lsm5, Ltap1, Luc7l2, Lyz2, Mcrip2, Mdh1, Me3, Med21, Mfap5, Mfn2, Mmp14, Mpc1, Mrfap1, Mrpl11, Mrpl27, Mrpl28, Mrpl32, Mrpl4, Mrpl43, Mrpl45, Mrpl53, Mrps15,
Mrps23, Mrps30, Mrps33, Mrps35, Mrps7, Msrb1, Mtdh, Mtres1, Mtx2, Mxd4, Myh11, Myl3, Ndufa10l1, Ndufa3, Ndufa5, Ndufaf3, Ndufb10, Ndufb7, Ndufs2, Ndufs7, Ndufv2, Nedd8, Nexn, Nlgn2, Nme2,
Npc2, Optn, P4hb, Pabir1, Park7, Pdp1, Pelo, Pfkm, Pgam1, Pgp, Pla2g5, Plaat3, Plcd3, Plin3, Plpp7, Pmm2, Pmp22, Pmpca, Pnpla2, Polr2f, Popdc2, Postn, Ppargc1a, Ppfibp1, Prph,
Psma6, Psmd4, Ptcd3, Ptgr1, Ptpn11, Rack1, Ran, Rangrf, Rbbp7, Rbis, Rdh14, Retsat, Rhoc, Rnase4, Rnf7, Rpl10, Rpl12, Rpl23, Rpl29, Rpl32, Rpl35a, Rps10, Rps11, Rps17, Rps19,
Rps3a, Rps5, Rps6, Rps7-ps20, Rps8, Rpsa, Rsl1d1, S100a4, Scn7a, Sdf4, Selenof, Selenow, Serf2, Sert1, Sgcb, Slc25a3, Slc2a4, Slc4a1ap, Sln, Smarcd3, Smim7, Sparcl1, Spcs3, Spp1, Stard10,
Stau2, Stn1, Stt3b, Suclg1, Sulf2, Sytl2, Tagln, Tarbp2, Tbca, Tfam, Tfrc, Tgfb3, Tgm2, Tgoln2, Thbs4, Timm10, Timm17a, Tln1, Tm9sf2, Tmem11, Tmem134, Tmem14c, Tmem223, Tmem41a, Tmem82,
Tnfsf12, Tnni3, Tpm1, Tpm2, Tppp3, Trak1, Trak2, Trim35, Tsc22d4, Ttn, Tubb4b, Txlnb, Txn1, Tyrobp, Ube2g2, Ubqln4, Uqcrh, Use1, Vdac3, Vps25, Vps4a, Vwf, Wdr1, Wdr18, Wsb2,
Ybx1, Ybx3, Ywhah

Down-regulated or lower (272):
Abra, Acadl, Acads, Actn2, Adam15, Adamts1, Adra1b, Agl, Aldh6a1, Amfr, Ap1s2, Apoo, Araf, Arf4, Atad1, Atf3, Atp5f1c, Atp5mc1, Atp5mc2, Atp5mc3, Atp5pb, Atp5po, Babam2, Bach1, Bckdhb,
Bmal1, Brd2, Btg2, Bzw2, C17h6orf62-ps1, C1qbp, Calm2, Calm3, Canx, Casq1, Cav1, Cavin1, Ccdc141, Ccl5, Ccn2, Ccnd2, Cd36, Cd53, Cdkn1a, Cebpd, Cep85, Chst10, Cisd1, Ckm, Clpx,
Coa5, Col4a1, Coprs, Coq7, Cox5a, Cpeb4, Cs, Cxcl11, Cycs, Ddc, Ddx6, Degs1, Dek, Depp1, Dock9, Dot1l, Dsp, Dstn, Dusp7, Echs1, Efnb3, Egr1, Ehd2, Ehd4, Eif5b-ps1,
Emc2, Ephx2, Esam, Ets1, Fech, Fermt2, Fh, Fhl2, Fos, Fth1, G0s2, Gadd45a, Gfm1, Gja1, Glul, H1f0, Hacd1, Hao2, Hbs1l, Hdac5, Hmga2, Hprt1, Ibsp, Idh3g, Ier2,
Ifrd1, Igfbp5, Immt, Inha, Inpp5f, Iqsec2, Isg20l1, Itga7, Itgb1, Jade1, Jun, Junb, Jup, Kank1, Kansl2, Kat2b, Kcnt1, Kctd6, Kgd4, Klf4, Kmt2b, Kmt5a, Lamb1, Lamtor2, Lmcd1,
Lmod2, LOC120102456, LOC690109, Lrrfip2, Ltbp4, Macrod1, Maf1, Mag, Marchf6, Mdh2, Me1, Mgat3, Micos10, Mims1, Mmp2, Mrps16, Mrps24, Msantd4, Mtmr2, Myadm, Mybpc3, Mylk3, Napa, Ndufb11, Ndufb5,
Ndufb8, Nedd4, Nfib, Nnt, Nploc4, Nptxr, Nrep, Nudt4, Obscn, Osbpl9, Paf1, Pccb, Pck1, Pcmtd2, Pcsk7, Pdk4, Pdlim1, Penk, Per1, Pgk1, Phlda1, Phldb1, Pkdcc, Pkig, Pklr,
Plcd1, Plcg1, Plec, Pln, Pnrc1, Pola2, Ppp1cc, Ppp1r14c, Ppp1r18, Ppp1r9b, Ppp2ca, Prc1, Prkar1a, Prkar2a, Prp2, Psma1, Psmb10, Psmb3, Psmd13, Psmd2, Psme1, Ptgr2, Pts, Pyroxd2, Rad23b,
Rai14, Ramp2, Rapgef5, Rcan2, Rere, Rexo2, Rgs5, Rhot1, Rock2, Rpl6, Rps15, Rps20, Rrad, Rraga, RT1-Da, Rtl8a, Rufy1, S100a1, S100a9, Sdhb, Selenop, Sema6a, Sf3b2, Sh3bgr, Shank3,
Sik1, Slc25a4, Slc38a2, Slc6a8, Smpd1, Snw1, Snx3, Sod2, Sorbs1, Sparc, Spink8, Sptbn1, Srsf5, Stat3, Sub1, Swi5, Taf4, Tcea3, Tcp11l2, Tjp1, Tle5, Tmcc2, Tmem126a, Tmem256, Tmem38a,
Tmem50b, Tmem65, Tnni3k, Tns1, Tob2, Top1, Tpm4, Tpt1, Trim63, Tsc22d1, Ttyh3, Tubb5, Txnip, Ube2b, Ubqln1, Ucp2, Uqcrc2, Usp14, Vegfa, Xirp1, Zfp36, Zfx
